Organism: Homo sapiens
Source: Harmonizome dataset LINCS L1000 CMAP Chemical Perturbation Consensus Signatures
Set type: small molecule perturbation
Association: gene-small molecule associations by differential expression of gene following small molecule perturbation
Measurement: gene expression by L1000 assay

Increased expression (239):
STAP2, NUP133, ZNF395, RPP38, PMAIP1, SMG5, BCL11A, GMEB1, CAPN1, NOL9, NLRP3, ELL, KCNJ15, DCUN1D2, PRTN3, IRAG2, RPS20, HBS1L, SNRPF, RPAP1, NDUFS7, ERBB4, SRM, ADAMTSL3, MTUS2,
LRRK1, MRC2, LMNB2, IRAK3, ARHGAP22, CSDE1, ACIN1, CPSF1, RRAGA, XRCC3, MGAT3, RECQL4, RPLP2, MRPL4, ZNF335, KHSRP, CDC16, PNOC, LPAR2, MAP4, FBXL2, GCN1, PSMB4, CLIP3, MYB,
GMEB2, PRCC, DTX4, BECN1, HTR1F, EYA3, MPO, RAC2, GP1BA, KAT2A, HSF1, CUL4A, ATP13A2, ATP5F1D, DFFB, HSPB1, AGL, LAMC1, GYPC, ARMC6, MTHFD1, RAD23A, TSPOAP1, UBA52, CIC,
AZU1, SLC35D1, RUSC2, FAU, MAP2K2, ECSIT, CDC42EP2, ZFTRAF1, CCND1, AMBRA1, ATP2C1, CDT1, GNB3, ADAM19, OSM, RBM15B, PGM1, ZNF783, RAPGEFL1, VAV3, TMCC2, SQOR, DHX35, SLC2A1, MRTFA,
SRPK3, PIP5K1B, MCM10, LARP4B, ILK, P2RX1, CCKBR, FLT3, LILRA4, FAM30A, FRY, CAB39L, CNN2, MCM4, ADISSP, PCBP2, POU5F1B, GFI1B, FAM174C, PA2G4, NOC2L, AMPD1, PRRG4, SRRM1, SLC39A4,
PRKCI, RNF115, NCOA3, DRD5, SERPINI2, HMBS, MACROH2A1, BIK, RNF123, PADI4, P2RY2, NPLOC4, EXTL3, TNNT1, ARID3A, CTDP1, COPE, ZFY, ZC3HAV1, NEDD8, TCTN2, PLEKHG6, LRRN2, CEP43, PDCD5,
RASGRP3, PLAAT2, DNAJC1, TNFAIP6, PTPRT, ARHGAP44, RNF126, PTPRN2, UCP3, NELFCD, GPS1, ATP11B, BBOX1, KCNA3, SH3PXD2A, THOP1, SEC14L5, PLPBP, HIF3A, PSMD3, PAIP2B, TASL, RPL38, CACTIN, JCAD,
PAX8, TFDP1, CCDC81, CASC3, CDR2L, TNS3, GNAS, SLC1A1, SIGLEC5, KCNK5, PSMC3, CTNNBL1, WDR74, ADGRG3, DYSF, WT1, DUS1L, INTS11, CLC, NDUFS3, EIF4EBP1, TNNT2, MS4A3, FBL, CTRL,
GGA3, TNFRSF17, TUBB2A, RPL22, ZNF93, SPAG7, EIF4B, TZMP1, PIK3R4, LAMTOR2, UCP1, SPARC, TARDBP, MYH8, PIK3CG, RHBDF2, IL15RA, PSMB3, KDM1A, CARM1, LRRC14, NADSYN1, YJU2, KLK8, TOR4A,
AGTR2, SATB1, CBFA2T3, TAL1, PABPC4, PLPPR3, ATP13A3, RRP9, MBOAT7, CHD1L, MEFV, PRG2, NME1, BOP1

Decreased expression (213):
ROBO1, EFNB3, WIF1, GNPTAB, ARHGEF3, MID1, DNAJC12, TMEM165, SOX5, HIF1A, PGAP1, PDK3, METTL9, KLHDC2, CRTAP, GRIK2, P3H4, GOLPH3, RAMP3, ETNK1, MARCHF6, CTNS, ABCG1, SPATA6, MRTFB,
HLA-DMA, ROPN1B, EMP2, ATP6V0A4, RXYLT1, CNTN1, ASCC3, CEP112, HCCS, SEPHS2, PRKACG, THSD7A, LAPTM4A, MAGEA11, IL13RA2, ADGRG6, TMEM106B, ERVMER34-1, HLA-DRB6, KDM4D, PARN, PIK3R3, HERC2P3, ARHGEF5, AKT1,
SLC35A3, CDH5, PMCH, PYGO1, CX3CL1, PRPS2, ASB4, MAP2K6, CRY1, PRPS1L1, H2AP, COL9A1, ZMYM1, PIK3C2A, DNAJC15, PRM1, EEA1, LACTB2, GAD1, SYNJ2BP, NCALD, RAMP2, G3BP2, QKI, SEZ6L,
GLCE, LRRC49, EN2, NEDD4L, PPP2R5A, SULT1C2, C1QA, ACTR6, NFIB, SLC38A6, NUP43, GNG11, HSPA4L, PTPRH, CPS1, MKLN1, ADGRL3, TMC5, ZNF586, AGA, SLC4A7, POLG2, C1QL1, LAMA1, PIGA,
PLA2G4A, CREBL2, RANBP17, HADHA, AP1AR, ST8SIA1, MPDZ, IRX4, ACSF2, OCM2, TOM1L1, CRIPT, ACAN, TBL2, ZNF785, TWIST1, TMEM187, MOCOS, LYRM1, UBQLN2, PAQR3, COQ3, TRIM9, ASB9, PPARGC1A,
PPIA, CD46, FOXF2, STK32B, THBS3, SUSD5, MDK, ANKRD7, ABCA5, NRN1, ADH5, SEC24B, GLB1L, GUF1, BACE2, FGF3, SAP30, CLEC3B, ATP6AP2, TSPYL1, DAP, PTPN21, GNAT3, SORCS3, BRINP3,
ACSL1, ARFIP1, ANK3, CBX3, ULK2, C17orf75, ATXN7L1, THAP10, PLD1, EPS8, GID4, AAGAB, GCNT3, RIMS2, ZNF764, CMC2, NAV2, MAB21L1, EIF4A1, FZD10, TRAT1, TBC1D15, GPR137B, LEF1, TSSK2,
MYBL1, PRKAR1A, PAEP, CTSC, TMEM208, IL17RC, SFT2D2, KLHL7, ING2, GNG10, NPAS2, AHR, TM4SF20, PTPRG, SFMBT1, STX6, KRABD4, GPRC5B, ZBTB20, PEG10, ADAMTSL2, OSTM1, BMAL1, SI, MTUS1,
ARSJ, PPP2R3C, HUS1, ACE, SRGN, CDR2, HFE, ATXN3, FAT1, GALR1, SEMA3E, ABHD3, GAPDHS

Gene list: BRD-K68580555
